CPC004 HCC515 24H-clobetasol propionate-10.0
Homo sapiens, Enrichr library LINCS L1000 Chem Pert

Set type: genes differentially expressed after treatment with a drug or compound
Resource: https://clue.io/

Up-regulated or higher (84):
- PCM1 (pericentriolar material 1)
- ADH5 (alcohol dehydrogenase 5 (class III), chi polypeptide)
- PRCP (prolylcarboxypeptidase)
- RC3H2 (ring finger and CCCH-type domains 2)
- LGI1 (leucine rich glioma inactivated 1)
- PNLIPRP2 (pancreatic lipase related protein 2 (gene/pseudogene))
- ITGA6 (integrin subunit alpha 6)
- EPS8L1 (EPS8 signaling adaptor L1)
- IFNA2 (interferon alpha 2)
- IFRD2 (interferon related developmental regulator 2)
- BTF3P11 (basic transcription factor 3 pseudogene 11)
- ITGA8 (integrin subunit alpha 8)
- CALM1 (calmodulin 1)
- EPS15 (epidermal growth factor receptor pathway substrate 15)
- OTOF (otoferlin)
- TNK2 (tyrosine kinase non receptor 2)
- ATP7A (ATPase copper transporting alpha)
- APOBEC3B (apolipoprotein B mRNA editing enzyme catalytic subunit 3B)
- BRCA2 (BRCA2 DNA repair associated)
- BTBD2 (BTB domain containing 2)
- CERS4 (ceramide synthase 4)
- SMNDC1 (survival motor neuron domain containing 1)
- CLSTN3 (calsyntenin 3)
- FLT1 (fms related receptor tyrosine kinase 1)
- CYTH1 (cytohesin 1)
- PAGR1 (PAXIP1 associated glutamate rich protein 1)
- DPF2 (double PHD fingers 2)
- CDK10 (cyclin dependent kinase 10)
- HIGD1B (HIG1 hypoxia inducible domain family member 1B)
- CYP1A2 (cytochrome P450 family 1 subfamily A member 2)
- HNF4A (hepatocyte nuclear factor 4 alpha)
- CACNG5 (calcium voltage-gated channel auxiliary subunit gamma 5)
- INF2 (inverted formin 2)
- ATXN10 (ataxin 10)
- DIP2C (DIP2 acetate--CoA ligase C (putative))
- APEH (acylaminoacyl-peptide hydrolase)
- ELAVL4 (ELAV like RNA binding protein 4)
- C11orf71 (chromosome 11 open reading frame 71)
- POLR2E (RNA polymerase II, I and III subunit E)
- NPAS2 (neuronal PAS domain protein 2)
- FBN1 (fibrillin 1)
- ACOX3 (acyl-CoA oxidase 3, pristanoyl)
- ASGR2 (asialoglycoprotein receptor 2)
- COPZ2 (coat protein complex I subunit zeta 2)
- SCCPDH (saccharopine dehydrogenase (putative))
- C14orf93 (chromosome 14 open reading frame 93)
- DNAJA2 (DnaJ heat shock protein family (Hsp40) member A2)
- TRIM13 (tripartite motif containing 13)
- KHSRP (KH-type splicing regulatory protein)
- C6orf120 (chromosome 6 open reading frame 120)
- ATP2B2 (ATPase plasma membrane Ca2+ transporting 2)
- ARID5B (AT-rich interaction domain 5B)
- GLP2R (glucagon like peptide 2 receptor)
- APOBEC3A (apolipoprotein B mRNA editing enzyme catalytic subunit 3A)
- HTR5A (5-hydroxytryptamine receptor 5A)
- HRH3 (histamine receptor H3)
- AGO2 (argonaute RISC catalytic component 2)
- ADCY9 (adenylate cyclase 9)
- NUDT7 (nudix hydrolase 7)
- EDA (ectodysplasin A)
- BAIAP3 (BAI1 associated protein 3)
- BUB1 (BUB1 mitotic checkpoint serine/threonine kinase)
- CCKBR (cholecystokinin B receptor)
- ALMS1 (ALMS1 centrosome and basal body associated protein)
- DKK3 (dickkopf Wnt signaling pathway inhibitor 3)
- RAP1GAP (RAP1 GTPase activating protein)
- BCAP29 (B cell receptor associated protein 29)
- ARL4C (ARF like GTPase 4C)
- CNTN2 (contactin 2)
- GNL3L (G protein nucleolar 3 like)
- DPM2 (dolichyl-phosphate mannosyltransferase subunit 2, regulatory)
- WIPF2 (WAS/WASL interacting protein family member 2)
- CACNG4 (calcium voltage-gated channel auxiliary subunit gamma 4)
- DNAH7 (dynein axonemal heavy chain 7)
- ADRA2A (adrenoceptor alpha 2A)
- ARFIP1 (ARF interacting protein 1)
- NPBWR2 (neuropeptides B and W receptor 2)
- COL4A6 (collagen type IV alpha 6 chain)
- AGPAT5 (1-acylglycerol-3-phosphate O-acyltransferase 5)
- FLNA (filamin A)
- CCL18 (C-C motif chemokine ligand 18)
- GOLGA1 (golgin A1)
- ADRA2B (adrenoceptor alpha 2B)
- GIT2 (GIT ArfGAP 2)

Down-regulated or lower (116):
PRUNE1, CMAS, FAM149B1, NR4A2, ACOT13, RPN1, GRM8, FGFR2, TCERG1, FTSJ1, ERLIN1, MAP2K3, TRAPPC6A, EHMT1, NRIP3, GPATCH3, CHRNA4, GPRASP3, GLRX, JAG1, SNHG20, HS3ST1, PRPF18, ALDH3A1, ADAM23,
TFAP2A, IFNW1, KCNAB1, KLHL26, CYLD, CDH17, ACYP2, NUDT21, LSR, RFC2, CLOCK, MARS1, CLEC1B, CDKN2D, TFDP1, ANKRD2, AEBP1, SEC63, TM2D3, PPP1R14B, PSME2, DIAPH1, ASAP2, BICD2, DTX2,
API5, CREB1, BCR, PIGB, CHD8, CARMIL1, NQO1, CALU, ARPP19, PUF60, FASTKD1, MELK, XBP1, APOBEC3G, APAF1, CREBL2, CEBPB, FUBP1, NOX4, RGS9, BIN3, BCLAF1, LHX2, NTRK2, ADGRA2,
LHX1, OGT, ALG12, H2AC8, MVB12B, IPO7, ARHGAP35, CD69, AICDA, CAD, TMEM97, SH3BP5, KLF9, JPT2, FOLH1, ATP2A3, BRD3OS, ELMO1, AMIGO2, COL10A1, CDHR1, PROS1, NRG1, CPNE6, ASB1,
CLEC4M, KIF22, NR3C1, MLX, APOA1, DAXX, CXCL2, CCL5, SLC37A4, LCK, ALDOA, ATP5MJ, IGLV6-57, LAGE3, ARHGAP25, CALY
